# CPC017 ASC 24H-homoharringtonine-10.0

Organism: Homo sapiens
Source: Enrichr library LINCS L1000 Chem Pert
Set type: genes differentially expressed after treatment with a drug or compound
Resource: https://clue.io/

Up-regulated or higher (244):
ABCA5, ABCA6, ACSBG2, ACTG1, ADAMTS1, ADAMTS7, ADRA1A, AGO2, AKAP8, ALDH18A1, ALOX5AP, AMDHD2, ANKRD10, ANKRD17, ANKRD36BP2, ANXA11, AOC4P, AOX1, AP2S1, APEH, APMAP, APOL2, APOOL, AQP1, ARG2,
ARHGAP26, ARHGAP33, ARHGAP35, ARHGAP6, ARID4B, ARID5B, ARIH2, ART1, ASAP3, ATAD3A, ATF1, ATG12, ATG9A, ATP11A, ATP1A1, ATP2B2, ATP6V0A2, AURKA, B3GALNT1, B4GALNT1, BAD, BAG4, BAP1, BCL7C, BEX4,
BMP15, BNC2, BTD, BTN2A2, BTN3A1, C11orf71, C1orf116, C3orf52, C6orf62, CACNA1B, CALM3, CALU, CARMIL1, CASP10, CASP6, CASQ1, CAT, CBX3, CCDC59, CCDC6, CCHCR1, CCL25, CCL5, CCND2, CD4,
CD44, CDADC1, CDC14B, CDC25C, CDC27, CDK11A, CEACAM21, CENPF, CEP104, CERS4, CHAF1A, CHD8, CNTNAP2, COL2A1, COPS7B, COPS8, CREB1, CRKL, CSNK2A1, CSTF2T, CYLD, CYP4A11, DCT, DDAH2, DDX28,
DHRS7, DHX40, DKK3, DMXL2, DNAAF2, DNAJA3, DNAJC24, DR1, DYRK2, DYSF, EDA2R, EGF, EI24, EIF1AX, EIF4E2, EIF4EBP1, ELAC2, ELF5, EMC7, EN1, ENPP1, EPHA3, ERAP1, ETF1, FAM174C,
FGF6, FLOT1, FOXC2, FRY, FUT6, FZD8, GABRA2, GABRB2, GALNS, GAPDH, GAPVD1, GARRE1, GATA4, GGT1, GIN1, GLRA3, GLRX3, GNAT3, GPR107, H2BC4, HEMK1, HFE, HLA-C, HNF4G, HNRNPH3,
HOMER2, HS2ST1, HSF1, HTATSF1, HTR3B, HUNK, HUS1, IFNA2, IFT22, IFT74, IMPG1, INKA2, INPP5D, ITSN1, JPT2, KCNK1, KDM5B, KIF5C, KLHDC8A, KLHL21, KLHL26, KRT84, KXD1, LINC00597, LLPH,
LMCD1, LMNB1, LOC220594, LOXL3, LSM14A, MAP3K4, MED27, MFF, MLN, NALF2, NEDD4L, NPC1, NPRL2, NPTN, NR1H2, NR4A1, NUDT21, ODR4, OPLAH, OSGIN1, P4HA2, P4HTM, PAN2, PCK2, PGM5,
PHKB, PLCB3, PLXDC1, PLXNA1, PLXND1, PNKP, PNP, PODNL1, PRCP, PRKCI, PSG1, PSIP1, PWP1, RAB3GAP2, RAD50, RASL12, RASSF8, REG1CP, REX1BD, RFC2, SLC35A1, SMC1A, SOX11, SPR, SYK,
SZRD1, TAF1A, TAF7L, TCF3, THEMIS2, TLL2, TMEM97, TRIO, UBQLN2, UGCG, UTP14A, VAPB, VARS1, VAT1, WASHC3, WNT7A, WSB2, XBP1, XPNPEP1

Down-regulated or lower (225):
ACTN1, ZYX, FAM135A, APOL5, EVA1B, ATF4, RAB27A, ABCF2, IDUA, IL22RA1, CD320, LINC00574, ALOX5, CYP2C9, ZSCAN16, NUP133, DYRK1A, PCCB, ADORA3, ATP8A1, CCKBR, AP3S2, FRMPD4, EFNB1, KIT,
USP19, AKAP10, AKAP1, CD52, COPB2, ZSCAN12, CR2, HDLBP, ASCL1, IL17RC, BNIP1, CCSER2, ZNHIT6, HMOX2, DPH5, CSAD, BCL6, CELF2, GHR, BUB1, HMGN5, EMP1, DCC, DBT, TMEM258,
CALCRL, CLTB, SLC5A6, PRKACA, ANGEL2, PTPN21, OXSM, SRC, HSD17B12, CRTC3, MAPRE3, TIMCC, CLDN18, JMJD7, INF2, SYNGR3, CDK2, DNAJB1, CASQ2, ZNHIT2, NOTCH2, APRT, AKAP9, BICRAL, ALPL,
CACYBP, GPRASP1, CRYBB1, ALDH3B1, RECK, DTX2, ASS1, GM2A, OLFML2B, ALAS1, DNAJC9, ZNHIT3, ABCB11, ATP6V0A1, CYBB, HNRNPF, ZPBP, ARFGEF1, IQGAP2, ADH5, CRYGC, FOXM1, SBSPON, GALK2, HUS1,
EPN2, PUM2, ZNF783, DEXI, MACF1, KCNJ12, TOP2A, CYP1A1, APOC4, GGA1, CLEC7A, ABCF3, LGI2, ABL2, PUF60, DCK, DOCK5, AP3D1, DNMT3L, ITGB3, AAGAB, PLEKHH3, MMP1, ACKR1, GABRR2,
PMM2, H2AZ2, DNPH1, STIMATE, TENT4A, DAPK1, GSDME, MAPKBP1, RFX5, EML3, FBXO11, CEP72, TCAF1, DIAPH1, HBS1L, CRYZ, VCAN, DNAH3, H2BC8, RSU1, CALR, RPL39L, C2orf68, ZNF787, HCG9,
CS, ARHGAP25, CENPC, FIS1, COPS2, HOXC10, EDN3, ALDH8A1, STXBP2, TERF1, ERAL1, OGT, CBFA2T2, CYP3A4, EIF3M, CPA4, GJA8, CRY2, HES2, DPY19L2P2, CARHSP1, USP14, IPO7, ING1, HSP90AA1,
IQGAP1, TRPV6, TP53, SUGCT, RITA1, BRCA2, CDKL3, JUN, PSMD13, EIF5A, RRP8, RADX, ATRX, APOL3, PAK4, GPR85, LGR4, KANSL1L, ZNF79, ASGR2, TRIM2, PRR16, CROCC, SNCA, EFCAB14,
PDLIM1, DIO3, ETHE1, GRM1, ARHGEF16, EDNRA, DBR1, KNOP1, ANKMY1, DOCK6, NAV2, RAP2A, MAPKAPK2, HLA-DQB2, PACSIN3, CCKAR, NOTCH1, COL16A1, CLTCL1, FNDC3B, NKAPD1, AJAP1, IKBKE, IFRD2, RBM15B
